Experiment: POU2F1
Species: Homo sapiens
Database: ChEA3 benchmark signatures
Content: genes that change after knockdown of a transcription factor in a lymphoblastoid line

Genes (600):
ABCG1, ABTB2, ACAT2, ACIN1, ACP5, ACSS2, ACTR6, ACVR1, ADAM15, ADCY10, ADI1, ADNP, ADRB2, AGAP1, AGK, AGPAT2, AIF1L, ALAD, ALDH9A1, ALG10B, ALG3, ALPK2, ANGEL2, ANKRA2, ANXA7,
AP1G1, AP1S1, ARCN1, ARFGAP2, ARHGAP9, ARHGEF19, ARHGEF5, ARID3A, ARL13B, ARMC1, ARMCX3, ASB2, ASS1, ATF1, ATP2A2, ATP5MF, ATP6V1C1, ATP8B4, ATXN1, AURKA, AXIN1, B4GALT7, BAZ1B, BBX, BCL11A,
BHLHE22, BHLHE40, BIRC3, BLCAP, BMAL2, BRF1, BTBD10, BTBD6, C12orf60, C12orf75, C1orf115, C8orf58, CABLES2, CBLN3, CBR3, CCDC61, CCDC86, CCDC88A, CCL22, CCL5, CCNB1, CCND1, CCND2, CCNE1, CCNY,
CCR2, CCT2, CD180, CD200R1, CD22, CD226, CD320, CD44, CD69, CDC25C, CDC42EP5, CDCA2, CDCA3, CDCA4, CDCA5, CDCA8, CDH15, CDK5RAP2, CDKN2AIP, CDKN3, CEBPG, CENPA, CENPM, CFI, CHAF1B,
CHAMP1, CHCHD10, CHD7, CHI3L2, CHMP5, CITED2, CKB, CLEC2D, CLEC4D, CLIC6, CLLU1-AS1, CLTCL1, CMBL, CNOT3, CNST, COMMD7, COX4I1, CPA4, CREBBP, CSRNP1, CTBS, CTDSP1, CTTN, CWC27, CXCR3,
CXCR5, CYB561D1, CYP20A1, CYTIP, D2HGDH, DACT3, DANCR, DAP, DCAF6, DDX46, DDX60, DENND1A, DGCR6, DHRS9, DHX15, DHX32, DHX34, DIP2B, DIPK2A, DKFZP586I1420, DLG4, DLL1, DMXL1, DNAAF2, DNAJB9,
DNAJC25, DNAL4, DNASE2, DNMT1, DOCK6, DOHH, DOLPP1, DPH3, DPYS, DUSP3, DXO, DYNLT1, E2F7, E2F8, ECHDC2, ECHDC3, EHD4, EID3, EIF4E3, EIF4EBP1, ELMO1, ELOVL6, EMC9, EMILIN2, EML3,
ENPP2, ENPP4, ENPP5, EPB41L3, EPS8, EPSTI1, ETFA, F12, FADD, FAM117B, FAM120A, FAM120B, FAM20B, FAM241A, FAM76B, FAM81A, FAN1, FANCC, FANCG, FAT1, FBXO30, FBXW8, FCRL4, FIG4, FMO6P,
FOXM1, FSCN1, FUS, GALK1, GALM, GAR1, GATM, GBP4, GEN1, GET1, GGACT, GLDC, GLIPR2, GLIS3, GMEB2, GMNN, GMPPA, GNG2, GOLGA3, GOLGB1, GOSR1, GP1BA, GPATCH4, GPC6, GPER1,
GPR132, GPR137, GPR153, GRK5, GRPEL1, GUSBP2, H2AX, H2BC8, H3C8, HCFC1, HCST, HEG1, HEMK2, HIC2, HLA-DMB, HLA-DOB, HMGB2, HMOX1, HNRNPC, HNRNPM, HNRNPUL2, HOXB6, HSPA1L, IFFO1, IGFBP4,
IGFLR1, IL10RB, IL4I1, IL5RA, INSM1, IP6K2, IRAG2, IRAK1, IRF8, ITM2A, IVD, IVNS1ABP, JAK1, JRK, JUNB, KAT2B, KBTBD8, KCTD20, KIAA0930, KIAA1328, KIF20B, KNL1, LAMP3, LARGE1, LARP1,
LCK, LDAF1, LDAH, LHPP, LINC00452, LINC01915, LINC02275, LINC02900, LMNB2, LMO3, LOC100130298, LRIG1, LRRC45, LRTOMT, LSG1, LST1, LUC7L, LY96, LYN, LYSMD1, MANF, MAP3K11, MAU2, MBNL1, MCM2,
MCM6, MCM7, MCPH1, MED22, MEF2C, MERTK, METTL25, MFAP3, MICA, MIPEP, MIR221, MIR22HG, MIR574, MIR607, MISP, MKI67, MKNK2, MMAB, MOSPD1, MRPS6, MTG1, MTLN, MVK, MYH10, MYH9,
MZF1, NAIF1, NAPSB, NBDY, NCEH1, NCOA6, NCOR2, NECAB3, NEK1, NEK2, NEK3, NETO1, NEXN, NHLRC3, NICOL1, NIM1K, NKAPD1, NKG7, NOL12, NPHP3, NRP1, NSF, NSMCE3, NUB1, NUDT15,
NUMA1, OCEL1, OCRL, PALD1, PALLD, PANK4, PARP10, PAXIP1, PCDH18, PCF11, PDLIM7, PEG10, PELI1, PFKM, PHACTR4, PHF20, PHF21A, PHLDB2, PHYH, PI4K2B, PIF1, PIGA, PIGX, PISD, PITPNA,
PKN3, PKNOX1, PLAUR, PLCB2, PLCG1, PLD1, PLEKHA1, PNMA1, PNOC, POFUT2, POGLUT3, POLR2E, POLR3D, POLR3F, POMT1, POP1, POU2F1, PPFIBP1, PPP3CA-DT, PREPL, PRKAR2A, PRXL2C, PSIP1, PSME4, PTGER2,
PTGS2, PTPN1, PVT1, PYGO2, PYM1, QPRT, QRSL1, RAB11FIP3, RAB20, RAB31, RAB33A, RAB40C, RAB8B, RAD51C, RAD9A, RAF1, RAMP2, RAP1A, RAPGEF2, RASGRP1, RASSF1, RASSF2, RASSF4, RBCK1, RBM15B,
RBP1, REV1, RFC3, RFC5, RGCC, RGMA, RHOBTB3, RHOH, RIMOC1, RLF, RMDN3, RNASEH2C, RNF10, RNF220, RNFT2, RNPS1, RPL18A, RPL7L1, RPL8, RPS6KA5, RRAGB, RRAS, RREB1, RTL6, S100A10,
S100A11, S100A9, SAC3D1, SAFB, SASH1, SCAI, SCRN1, SEC16A, SELENOO, SELENOW, SERPINB1, SETD1A, SETX, SFXN3, SH3GL1, SHLD1, SIX5, SKA3, SLC12A9, SLC16A9, SLC18B1, SLC25A43, SLC25A5, SLC30A5, SLC35A3,
SLC35E3, SLC44A1, SLC4A5, SLFN5, SLX4, SMC4, SMIM29, SNORD6, SNORD89, SNX11, SORBS2, SORT1, SOX9, SPATA7, SPDYE7P, SPEG, SPEN, SPO11, SPR, SPTSSB, SRPRA, SRPRB, SRRT, ST7L, STARD8,
STAT5B, STK11, STX18, STXBP4, SUCNR1, SUPT5H, SWT1, TBC1D10A, TBCK, TCF4, TDG, TESK1, TGM2, TGM5, TIAM2, TIGD6, TLE6, TLR6, TMEM154, TMEM187, TMEM9B, TMT1A, TNFRSF18, TNFRSF9, TNFSF4,
TNS3, TP53I3, TP53TG1, TPI1, TPMT, TPR, TPST1, TRAF3IP2, TRAFD1, TRAIP, TSLIG3A, TSPAN17, TSPO, TTC31, TTC39C, TWSG1, TXLNG, TYMS, TYROBP, UBE2L6, UBE3A, UBP1, UBXN1, UHMK1, UNC50,
UPF2, UPF3B, UPP1, USP1, USP33, UTP15, UVRAG, VASH2, VCPKMT, VPREB3, VSIR, WAC, WARS1, WASHC5, WDR20, WDR26, WDR6, WWC3, XBP1, XCR1, YBX3, ZBED8, ZBTB32, ZBTB38, ZC3H15,
ZFP90, ZG16B, ZGRF1, ZKSCAN5, ZMYM1, ZNF101, ZNF146, ZNF197, ZNF217, ZNF230, ZNF283, ZNF30, ZNF484, ZNF583, ZNF585A, ZNF606, ZNF609, ZNF627, ZNF684, ZNF784, ZNF814, ZNF830, ZNF84, ZWINT, ZZZ3
